Gene list: SMARCA4
Organism: Homo sapiens
Source: Enrichr library LINCS L1000 CRISPR KO Consensus Sigs
Set type: genes differentially expressed after knockdown, knockout, mutation or overexpression of the named gene
Resource: https://maayanlab.cloud/sigcom-lincs/#/Download

Up-regulated or higher (247):
ACD, ACKR1, ACTN1, AIM2, AKAP12, AKR1C3, ALDH1A1, ALOX5, ALOX5AP, ANXA10, ARB2A, ARHGEF10, BASP1, BCL2A1, BIRC3, BMP2K, BNC2, BTG3, BTK, BTN3A1, BTN3A3, C1R, CA12, CAV1, CAV2,
CBX7, CCNB1, CD40, CD83, CD93, CDC45, CDH3, CDK14, CEACAM8, CENPX, CHEK2, CHI3L1, CHRDL1, CHST11, CHST2, CLGN, CNOT4, COG7, COL14A1, COL6A2, CRISP3, CRYBG3, CSF2RB, CTBP2, CTSK,
CXADR, CXCL1, CXCL13, CXCL2, CXCL3, CXCL5, CXCL6, CXCL8, CXCL9, CYBB, CYP24A1, DACT1, DNAJA3, DNMT3A, DPYD, EFNB2, EGR1, ERAP1, ERAP2, FABP4, FAM107A, FCGBP, FEZ1, FKBP11, FLNA,
FMO1, FOXO1, FPGT, FUT8, FXYD3, FYB1, G0S2, GALC, GALNT12, GALNT7, GCNT3, GJA1, GNG11, GPM6B, GPRASP1, GPX2, GSTP1, GULP1, GZMA, HAUS7, HEATR1, HEPH, HILPDA, HMGCS2, HMOX1,
HOMER1, HP, HPGD, ICAM2, ID1, IFRD2, IGFBP3, IL15, IL2RG, IRS2, ITGAM, ITGB4, JCHAIN, JMJD6, JUNB, KAT6B, KLF11, KLF9, KRT7, KRT81, KYNU, LAGE3, LAMA4, LIMK2, LMO4,
LTBP3, LTF, LXN, LY75, LYZ, MAGEA12, MAGEA3, MAGEA4, MAGEA6, MFAP3L, MFAP5, MGAM, MID1, MME, MMP12, MMP9, MRPS12, MRTFB, MT1X, MTG1, MYRF, NAP1L2, NLRP2, NOC3L, NPL,
NQO1, NRN1, NTS, OLFM4, OSBPL10, P2RY14, PAK1, PBX1, PCCB, PDGFC, PFAS, PFKFB3, PLAUR, PLBD1, PLK2, PLS1, PLVAP, PLXNB2, PMM2, POLG2, POU2AF1, PPBP, PRAME, PRKACB, PROCR,
PROS1, PTGER4, PTH2R, PXN, RAB15, RAB29, RANBP1, RAP2B, RARRES1, RARRES2, RBM28, RELB, REX1BD, RHOC, RHOF, RNF128, RNPS1, RRP15, RUNX3, S100A12, S100A8, S100A9, S100P, SAXO6, SCAND1,
SCUBE2, SDF2L1, SEL1L3, SELL, SEMA3C, SERTAD2, SLC16A1, SLC26A2, SLC39A14, SLC7A7, SMAD1, SMCO4, SNCA, SORD, SPINT2, STEAP1, SULF1, SULT1C2, SYNE2, SYNGR2, TAX1BP3, TBC1D31, TBC1D9, TCEAL2, TCN1,
TFF1, TFRC, TGFBI, TGIF1, TMEM158, TNFAIP2, TPD52L1, TPSAB1, TRIB2, TSPAN13, TUBB6, TWIST1, UCK2, UGT2B28, UTP14A, VOPP1, WT1, ZDHHC6, ZEB2, ZFPM2, ZNF32, ZNF532

Down-regulated or lower (244):
CIT, OAS1, PTPN3, CAMK2N1, RAD23B, ACTN2, FARP1, SCML1, DSP, HOXB5, LY6E, LDHA, SLC6A3, PHLDA1, SFTPD, DEGS1, PABPC3, SCD5, TUBA1A, SELENOP, SC5D, GPR37, APOA2, TUBB2B, PAMR1,
SRP14, REEP1, SCGB2A1, RGS5, ECM1, ATP8B1, CHMP5, HOPX, LRRC17, NKX2-1, EMP1, ADGRF5, CCNB1IP1, KLHL41, SEC11A, FAM149A, UQCRB, SSR4, ANXA6, GPX3, EFNA1, TUBB2A, RNASET2, PERP, KIF1A,
CXCR4, PAPSS2, ISG15, APOD, CCNG1, CKB, GOLT1B, SCNN1A, GREB1, MPZL2, SPATS2L, LGALS1, PSMA6, COL3A1, RGS10, GNAS, PRSS8, CTR9, RPL36, RORA, UBB, FAM171A1, SCD, NMU, EPS8L2,
SFTPA2, GABRP, IFI44, OLR1, RET, NES, DPYSL2, LSM5, SERPINB2, KCNS3, ELOVL2, LGALS3, UBE2E1, AMIGO2, AMBP, MAP7, RPS17, ANKRD10, SPAG16, EIF3F, LGALS3BP, CAPRIN1, ACTA1, DENND5A, ITIH2,
C4BPA, TXN, AREG, PGGHG, OASL, NRIP3, RCN2, IFITM1, OBSL1, OAS3, BEX1, ENO1, NGRN, ACYP2, PRDX2, TJP2, EEF1B2, TMEM41B, MAPRE2, MGP, RPS8, GPX4, DLK1, L1CAM, KRT6B,
LDB3, OXTR, TM4SF1, CRLF1, LMO3, TNNT1, VTCN1, WLS, ASPN, ESRP2, TIMM22, IFIT1, S100A14, PROM1, SQLE, EIF3E, TRIM2, ASS1, TDRD7, DHCR24, PHLDA2, OAS2, DLC1, PCLAF, AGT,
IFITM2, ERGIC2, CRABP2, EIF3H, DCLK1, HERC6, IFIT3, SOX11, ATP5MG, LYN, CRYBG1, BST2, COL4A3, ADK, MYL1, TIMP1, KRT18, EEF1D, SDC2, SPARC, IRF7, ASCL1, CDKN1C, RPS25, SLC47A1,
IFI44L, RAD21, HAND1, ZDHHC11, BAALC, LRRN3, DPYSL3, S100A7, A2M, GAPDH, TSG101, WFDC1, RHOBTB3, ATP2A2, IFITM3, FOXF2, MYBPC1, PLAC8, NINJ2, CGA, PSMA1, LEFTY1, TMED9, S100A10, SYNGR3,
TMSB15A, TPPP3, SLCO3A1, HLA-A, FST, ASPH, MAPT, SPINK5, FOXF1, AHSG, COL1A2, IGFBP5, IFI6, SERPINA5, IFI27, EPCAM, SMARCA4, NDUFA7, CTH, PCSK6, SPTSSA, HEY1, SERPIND1, TLE4, MYO6,
HLA-DQA1, C4BPB, MX1, CYP1A1, METRN, PAQR6, ACTC1, DEAF1, SCGB1A1, HNMT, SIRT3, MBOAT7, MSX1, NAV2, RTN2, MB, COX5A, SFTPB, UBE2L6
